Organism: Homo sapiens
Source: Enrichr library LINCS L1000 Chem Pert
Set type: genes differentially expressed after treatment with a drug or compound
Resource: https://clue.io/

Up-regulated or higher (66):
- AASS (aminoadipate-semialdehyde synthase)
- ACKR4 (atypical chemokine receptor 4)
- ADH5 (alcohol dehydrogenase 5 (class III), chi polypeptide)
- AFF1 (ALF transcription elongation factor 1)
- APOOL (apolipoprotein O like)
- ARHGAP19 (Rho GTPase activating protein 19)
- ARHGAP22 (Rho GTPase activating protein 22)
- ARHGAP33 (Rho GTPase activating protein 33)
- ARHGAP35 (Rho GTPase activating protein 35)
- ARHGEF16 (Rho guanine nucleotide exchange factor 16)
- B9D2 (B9 domain containing 2)
- BSPRY (B-box and SPRY domain containing)
- BTF3P11 (basic transcription factor 3 pseudogene 11)
- CDC14A (cell division cycle 14A)
- CEP104 (centrosomal protein 104)
- CLDN7 (claudin 7)
- CNMD (chondromodulin)
- COLQ (collagen like tail subunit of asymmetric acetylcholinesterase)
- DCAF11 (DDB1 and CUL4 associated factor 11)
- DDX18 (DEAD-box helicase 18)
- DGCR11 (DiGeorge syndrome critical region gene 11)
- DICER1 (dicer 1, ribonuclease III)
- DNAJC6 (DnaJ heat shock protein family (Hsp40) member C6)
- EN1 (engrailed homeobox 1)
- EPS15 (epidermal growth factor receptor pathway substrate 15)
- GRN (granulin precursor)
- HLTF (helicase like transcription factor)
- HNF4G (hepatocyte nuclear factor 4 gamma)
- HOMER2 (homer scaffold protein 2)
- HSP90B1 (heat shock protein 90 beta family member 1)
- HSPA1L (heat shock protein family A (Hsp70) member 1 like)
- HSPH1 (heat shock protein family H (Hsp110) member 1)
- IFNGR1 (interferon gamma receptor 1)
- IGHM (immunoglobulin heavy constant mu)
- IL27RA (interleukin 27 receptor subunit alpha)
- ISYNA1 (inositol-3-phosphate synthase 1)
- KCNJ12 (potassium inwardly rectifying channel subfamily J member 12)
- KCNJ3 (potassium inwardly rectifying channel subfamily J member 3)
- LAP3 (leucine aminopeptidase 3)
- NPR2 (natriuretic peptide receptor 2)
- NR0B1 (nuclear receptor subfamily 0 group B member 1)
- NR0B2 (nuclear receptor subfamily 0 group B member 2)
- OLFML2B (olfactomedin like 2B)
- PGAM1 (phosphoglycerate mutase 1)
- PHGDH (phosphoglycerate dehydrogenase)
- PHKB (phosphorylase kinase regulatory subunit beta)
- PPFIBP2 (PPFIB scaffold protein 2)
- PPIA (peptidylprolyl isomerase A)
- PTGDR (prostaglandin D2 receptor)
- PTK2B (protein tyrosine kinase 2 beta)
- PTPN21 (protein tyrosine phosphatase non-receptor type 21)
- RGS9 (regulator of G protein signaling 9)
- SYK (spleen associated tyrosine kinase)
- TCP10L3 (t-complex 10 like 3 (pseudogene))
- TLR5 (toll like receptor 5)
- UTP14A (UTP14A small subunit processome component)
- ZNF148 (zinc finger protein 148)
- ZNF586 (zinc finger protein 586)
- ZNF839 (zinc finger protein 839)
- ZNF84 (zinc finger protein 84)
- ZNF93 (zinc finger protein 93)
- ZNHIT1 (zinc finger HIT-type containing 1)
- ZNRF4 (zinc and ring finger 4)
- ZP2 (zona pellucida glycoprotein 2)
- ZRSR2 (zinc finger CCCH-type, RNA binding motif and serine/arginine rich 2)
- ZZEF1 (zinc finger ZZ-type and EF-hand domain containing 1)

Down-regulated or lower (65):
RPL23AP7 DYRK1B BCAT1 GUSBP11 ARF4 CHEK2 ADM EBP RUVBL1 CHN2 HROB HLA-DMA INPP1 DRAP1 DYNLT3 LINC01565 SUGCT CSTF1 NPRL3 RADX BPIFA1 CLN3 PCM1 PIN1 METRN
DLD MTCL1 BHLHE40 APPBP2 H2BC8 EGFR CD8B NDUFS3 ATP2B2 STX1A CRIPT TMCO1 NPRL2 PLAAT1 ADO DAG1 ADAMTS2 SKIC2 RPN1 BLVRA AOAH POP4 KLHL22 ALOX5AP KCNN2
CMA1 CEP85 CASP2 STAT5B RTN2 ADAM3A TSPAN3 CNTLN ADGRE5 SESN1 FOXG1 KLHL23 NRXN2 PEBP1 LYRM1

Set: CPC010 A375 6H-BRD-A18725729-10.0
